LJP007 HCC515 24H-DCC-2036-10
Homo sapiens, Enrichr library LINCS L1000 Chem Pert

Set type: genes differentially expressed after treatment with a drug or compound
Resource: https://clue.io/

Up-regulated or higher (92):
- ACKR1 (atypical chemokine receptor 1 (Duffy blood group))
- ALDH1A3 (aldehyde dehydrogenase 1 family member A3)
- ALDH3A1 (aldehyde dehydrogenase 3 family member A1)
- APLP2 (amyloid beta precursor like protein 2)
- AQP1 (aquaporin 1 (Colton blood group))
- ARPP19 (cAMP regulated phosphoprotein 19)
- ATP2C1 (ATPase secretory pathway Ca2+ transporting 1)
- ATP6V0E2 (ATPase H+ transporting V0 subunit e2)
- CCL19 (C-C motif chemokine ligand 19)
- CD36 (CD36 molecule (CD36 blood group))
- CD52 (CD52 molecule)
- CD59 (CD59 molecule (CD59 blood group))
- CFD (complement factor D)
- CHL1 (cell adhesion molecule L1 like)
- CLEC2B (C-type lectin domain family 2 member B)
- CST3 (cystatin C)
- CTSB (cathepsin B)
- CTSL (cathepsin L)
- CXCL14 (C-X-C motif chemokine ligand 14)
- CYP1B1 (cytochrome P450 family 1 subfamily B member 1)
- DCLK1 (doublecortin like kinase 1)
- ELL2 (elongation factor for RNA polymerase II 2)
- EMP1 (epithelial membrane protein 1)
- EMP3 (epithelial membrane protein 3 (MAM blood group))
- FABP4 (fatty acid binding protein 4)
- FASTKD5 (FASTK mitochondrial RNA regulator 5)
- FECH (ferrochelatase)
- FGF13 (fibroblast growth factor 13)
- FOXJ3 (forkhead box J3)
- FOXO3 (forkhead box O3)
- G0S2 (G0/G1 switch 2)
- GAD1 (glutamate decarboxylase 1)
- GADD45A (growth arrest and DNA damage inducible alpha)
- GLUL (glutamate-ammonia ligase)
- GMFB (glia maturation factor beta)
- GPX3 (glutathione peroxidase 3)
- GRIA2 (glutamate ionotropic receptor AMPA type subunit 2)
- HBB (hemoglobin subunit beta)
- HP (haptoglobin)
- HSPA13 (heat shock protein family A (Hsp70) member 13)
- IFITM1 (interferon induced transmembrane protein 1)
- KIF5B (kinesin family member 5B)
- KRT6A (keratin 6A)
- LAMC1 (laminin subunit gamma 1)
- LCN2 (lipocalin 2)
- LTF (lactotransferrin)
- LYZ (lysozyme)
- MAP1B (microtubule associated protein 1B)
- MARCHF6 (membrane associated ring-CH-type finger 6)
- MBP (myelin basic protein)
- MCTP1 (multiple C2 and transmembrane domain containing 1)
- MDK (midkine)
- MKRN1 (makorin ring finger protein 1)
- MLLT11 (MLLT11 transcription factor 7 cofactor)
- MMP12 (matrix metallopeptidase 12)
- MMP7 (matrix metallopeptidase 7)
- MMP9 (matrix metallopeptidase 9)
- NAMPT (nicotinamide phosphoribosyltransferase)
- NPC2 (NPC intracellular cholesterol transporter 2)
- NR1D2 (nuclear receptor subfamily 1 group D member 2)
- NTRK2 (neurotrophic receptor tyrosine kinase 2)
- PCDH9 (protocadherin 9)
- PCP4 (Purkinje cell protein 4)
- PDK4 (pyruvate dehydrogenase kinase 4)
- PECAM1 (platelet and endothelial cell adhesion molecule 1)
- PLA2G2A (phospholipase A2 group IIA)
- PRDX2 (peroxiredoxin 2)
- PRR7 (proline rich 7, synaptic)
- RBP4 (retinol binding protein 4)
- RDH11 (retinol dehydrogenase 11)
- RNF11 (ring finger protein 11)
- RPIA (ribose 5-phosphate isomerase A)
- RTN1 (reticulon 1)
- S100P (S100 calcium binding protein P)
- SCG2 (secretogranin II)
- SELL (selectin L)
- SERTAD2 (SERTA domain containing 2)
- SFN (stratifin)
- SH3BGR (SH3 domain binding glutamate rich protein)
- SLC7A11 (solute carrier family 7 member 11)
- SNAP25 (synaptosome associated protein 25)
- SPARCL1 (SPARC like 1)
- SPP1 (secreted phosphoprotein 1)
- STEAP1 (STEAP family member 1)
- TFAM (transcription factor A, mitochondrial)
- TSC22D3 (TSC22 domain family member 3)
- TSPAN7 (tetraspanin 7)
- TUBB2A (tubulin beta 2A class IIa)
- TXNIP (thioredoxin interacting protein)
- XIST (X inactive specific transcript)
- ZFR (zinc finger RNA binding protein)
- ZNF91 (zinc finger protein 91)

Down-regulated or lower (70):
AMIGO2, ARFIP2, ARHGDIA, ASPM, B3GNT1, BEX3, BICC1, BIRC5, CD24, CDC20, DDX3Y, DEPP1, EFEMP1, ERGIC2, FANCI, FN3KRP, FOXM1, GAS1, GINS1, HNMT, HPGD, HSPA1A, HSPA8, HSPD1, IGL,
JCHAIN, KDELR3, LUM, MARCKS, MCM3, MCM5, MRPL12, MYO6, NT5E, OBSL1, OXA1L, P4HB, PAPSS2, PCLAF, PCNA, PLS1, PMM2, POLE2, PROM1, PRPS2, PSMG1, RFTN1, RNF128, RPA1, RRM2,
RXYLT1, SEMA3C, SERPINE2, SFRP1, SKIC2, SLC2A10, SLC38A1, SLC38A2, SMC4, SUV39H1, TFRC, TNFSF10, TOP2A, TPM1, TRIM2, TRIP13, TSPAN8, TYMS, YKT6, ZWINT
